# CRCGN015_MCF10A.WT.HP_24H:O15

Organism: Homo sapiens
Source: Harmonizome dataset Carcinogenome Chemical Perturbation Carcinogenicity Signatures
Set type: small molecule perturbation
Association: gene-small molecule perturbation associations by differential expression of gene following small molecule perturbation
Measurement: gene expression by L1000 assay

catechol 10.99 um perturbation at 24 h in MCF10A.WT.HP (Carcinogenome)

Increased expression (13):
ABHD4, TIAM1, ZNF451, GADD45A, CASP7, GTF2B, AGR2, COMMD10, RIPPLY2-CYB5R4, B3GNT2, MEF2C, SLC25A46, SESN1

Decreased expression (14):
GDF15, CANT1, HMG20B, STXBP2, SKIC2, EXOSC4, TIMP1, DNAJA3, FBXO7, TAC4, HSPA1A, MAP4K4, STUB1, PLOD3
